Organism: Homo sapiens
Source: Enrichr library Old CMAP
Set type: genes differentially expressed after treatment with a drug or compound
Resource: http://www.broadinstitute.org/cmap/

Up-regulated or higher (100):
AAGAB, ABCA1, ABCB9, ACBD4, ACKR5, BAZ2A, BUB1, CAPZB, CCNK, CD244, CD6, COL4A1, COL4A3, CYP1B1, DLC1, DLX2, DYNC1LI2, EHD2, ELL, ETV5, FGF4, FRS2, FZD10, GABBR1, GABRA5,
GIPR, GLRA3, GLS, GM2A, H2BC15, H4C8, HDAC5, HIPK3, HUS1, ING4, IRF2BP1, ITGA8, KANSL1L, KCNC1, KCND3, KCNK2, LDLRAD4, LOC100129503, LRRC15, LYZ, MAFF, MARK4, MR1, MTMR1, MTOR,
MXRA8, NFKBIB, NOTCH4, NPPA, NR6A1, NRAP, OTOR, PAK6, PCDHB13, PER2, PGAM2, PIK3CD, PLCE1, PLK3, PML, PPP1R3A, PRKCI, PROM1, RAB40C, RAPGEF5, RFX2, RND2, RNF126P1, RS1, SCARA3,
SCG2, SLC16A3, SLC19A1, SNAP23, SOAT2, SORBS2, SOX2, SPIB, SSTR5, STOML1, STX7, SWAP70, SYDE1, TEF, TM4SF4, TMEM63A, TNFRSF25, TNXB, TP53I11, TRANK1, TRD, TRPC1, TUBB2B, YOD1, ZC2HC1C

Down-regulated or lower (100):
FAM120C, PLD3, MOCS1, TSGA10, SLPI, SLC43A1, AKR1B1, PDPR, GTF2H3, ZNF280D, ZBTB33, SCRN3, TBC1D2, PCSK7, PLEKHB1, FOSL1, BATF, TMEM39B, FAM76A, SLC12A8, ODAD2, RASSF2, XRCC2, RFXAP, MBNL3,
PLEKHF1, DGAT1, S100A9, SLC35C1, HPN, OR7E156P, CACNA2D2, ZNF606, ZNF747, DRC8, SNTA1, PORCN, LOC171220, SLC34A2, CDKN2D, TRMT2A, RNF122, TSC22D4, LYL1, ZNF76, SECTM1, RAB3A, CALML5, FLJ11710, WLS,
HOOK1, SUZ12P1, H1-3, NT5E, THBS3, ATP8B2, BFSP1, SLC67A1-AS, DDX51, APLP1, GNG13, FUT4, DNAJA4, OSGIN1, CDK20, TPK1, DDX54, SCAI, NXPH4, OVGP1, CILP, GIT1, SLC7A9, MUL1, LTBP2,
C5AR2, TBKBP1, OR12D2, SLC16A6, LOC100287025, GLRA1, H2BC11, GAMT, GUSBP3, EFNA3, H4C1, ARHGEF1, ABCA7, ZNF652, TBC1D17, PRRG4, ZNF197, PIGQ, SRPX, BEGAIN, H2AC14, STARD3, CLDN1, ACSF2, PLAC1

Gene list: norfloxacin-2253
